CPC019 MCF7 24H-vorinostat-10.0
Homo sapiens, Enrichr library LINCS L1000 Chem Pert

Set type: genes differentially expressed after treatment with a drug or compound
Resource: https://clue.io/

Up-regulated or higher (171):
ABCB6, ABCC3, ABCF3, ACTL7A, ADA, ADAM23, ADAMTS7, ADARB1, ADCYAP1, ADSL, AGRN, AKR1C2, AKR1C3, ALDH3A2, AOX1, APBB2, APOE, APOOL, ARHGAP12, ARHGAP28, ARHGDIA, ARHGEF18, ATP5MJ, ATP6V0A1, ATP6V0A2,
AURKA, AVP, BAP1, BDH2, BEST2, BHMT2, BNIP3, BTN2A2, C2CD2L, CA12, CACNA1D, CACNA1I, CAMK2B, CCDC144A, CCNA1, CCNA2, CCND2, CD44, CDC20, CDK10, CDKN2A, CDKN2D, CEP68, CEP85, CFH,
CLASP2, CLU, COL1A1, COPS7B, COPS8, COPZ2, CORO1A, CRH, CRISP1, CTBP2, CTNNA1, CXCL11, CXCR6, DAPK1, DCLK1, DCTD, DDX52, DHRS12, DKFZP434A062, DKK3, DNAJC15, DPM2, DPT, DR1, DSG2,
DST, DTL, DUSP22, ECEL1, EDA, EDEM3, ELP4, ENDOU, ENSA, ETV2, FAS, FBXO24, FRS2, FSHB, FSHR, GADD45A, GALR2, GHR, GK, GNAI3, GNG12, GRK6, GTF2E2, GTF2H3, GUCY1B2,
HAB1, HEG1, IDUA, IFT122, IGF1R, ITGB4, JAK1, KAT2B, KDM4C, KDM6A, L1CAM, LEPR, LETM1, LHCGR, LHFPL6, LIG3, LOC145678, MEIS3P1, MIA2, MXI1, NBR1, NCR3, NEU2, NFIB, NOTCH1,
NOX4, NPAS2, NPHS1, NPR2, NSG2, P2RX5, PACSIN3, PATJ, PIN1P1, PLS1, PMEPA1, PNP, PPP1R3D, PPP6R1, PROM1, PTGES, PTK2B, PTPN21, PTPRC, PTPRF, RAB3GAP2, RASA1, RIPOR1, RMC1, SLC17A7,
SNX6, SPP1, SRCAP, SYTL2, TAF7L, TCP10L3, TCP11L1, TMEM156, ULK2, UTP14A, VCAM1, VWA7, WASHC3, ZNF821, ZNF83, ZNF862, ZNF91, ZWILCH, ZWINT, ZXDB, ZXDC

Down-regulated or lower (194):
DGCR6L, CYB5B, SYNE2, FERMT2, ARID4B, BABAM2, DNAJA2, NOSIP, CD3G, DDOST, ADGRE3, EIF4G1, ACTB, BAZ2A, DUSP3, ASMT, LINC01565, DPP6, GORASP2, HLA-DRA, GLOD4, ARHGAP35, EED, H2BC5, ADCY2,
HROB, ANKHD1, ANKRD27, FRAT2, ADSL, GK, TENT5A, APOBEC3G, GPATCH3, HOOK1, AGK, DDT, ZSCAN16, P2RY13, AGER, EIF1, CABIN1, CD24, ACTR5, POLD4, COL5A1, ELMO1, AKAP13, B3GALT1, USP14,
UTP25, CROCC, SLC25A46, ARAP2, OXCT1, CDKL5, MACF1, ATP9A, TMCO1, BTN3A1, JMJD6, NUSAP1, SLF2, ASB1, ARHGAP25, HNRNPC, COA1, TRAPPC6A, GCNT1, DVL2, CASP10, ATP2C1, DBN1, ARHGEF40, CD80,
MOG, ARMC8, LINC01558, CLCA1, SATB1, GMIP, CA1, UBE2L6, JPT2, BRD4, ADAM5, FBXO11, FBLN2, CD47, GNPAT, CES3, CTNND1, EFCAB14, CEP135, DBP, MRPL19, APAF1, ARHGDIB, ARHGEF12, ATP6V1D,
CYP1A1, CACNG2, LAGE3, ALDOC, ACTN4, CD4, BLCAP, TAF6, FGFR2, GOSR1, FAM13A, GPR161, GUCY1A2, FPGT, C2CD2, MNAT1, CLDN9, TCERG1, GABRR2, ERAP1, ADCY1, LSR, EPS8L3, AARSD1, DAXX,
CLTB, MYL9, CCDC93, SMNDC1, CAPZB, CD7, GFI1B, TIMM17B, EIF2AK1, AVPI1, DCAF7, ELK4, BLK, CXCR1, ANXA3, ANKLE2, PSME2, ARL6IP4, CCNH, BSPRY, HADH, AMH, ARSB, DUSP4, CD6,
ZC2HC1C, ASGR1, URI1, CCHCR1, ABHD17A, TOP2A, GPR25, DEGS1, GUCA2B, SHB, DSP, CRYZ, ADGRB1, CCL5, HLA-DMA, DNAJC4, CTRL, STAT5B, ATP2A3, CENPN, POP4, CRYBB1, RFX5, SUPV3L1, DDR1,
FBRS, DCAKD, CHD3, FUBP1, CSPG5, ANXA5, GGCX, CD244, APPBP2, AMD1, ASPN, DDX43, CD84, HMG20B, AASDHPPT, DIMT1, BAHD1, CCNT2, CGA
